Organism: Mus musculus
Source: Enrichr library SysMyo Muscle Gene Sets
Set type: genes differentially expressed in disease samples or models against controls
Resource: http://sys-myo.rhcloud.com/

Down-regulated or lower (293):
Cyth4, Dap, Cd302, Myof, Ctsz, Cmtm3, Ms4a6d, Ccn5, Rin2, Olfm1, Eln, Marcks, Cd300lb, Itgam, Grn, Rab3il1, Tyrobp, Aif1, Cd74, Prrx2, Coro1b, Cybb, Rcn1, Selenop, Tor4a,
P2ry6, Glb1, Themis2, Ms4a6b, Galk2, Mpeg1, Mgat2, Mrc1, Scpep1, Sh3bp2, Apobec1, Basp1, Tifa, Dpysl3, Syce2, Mxra8, Tmem176b, Mtpn, Sirpa, Twf1, Il10ra, Myo1g, Hexb, Fcgr3, Tmem51,
Ly86, Man1c1, Lat2, Emilin1, Fcgr2b, Arl6ip1, Ms4a6c, Casp4, Ahnak2, Csf1r, Arl4c, Hsd17b12, Slc11a1, Lxn, Soat1, Cdc42se1, Lgmn, Ctsc, Ppt1, Id2, Pdia3, Cd14, Casp8, Spg21, BC028528,
Hpse, Vsir, Lox, Adgre1, Man2b1, Rnase4, Naglu, Pld3, Tmem86a, Rab31, Pf4, Ccl9, Abcc3, Cd300ld, Aspn, Ptgr1, Lst1, Col5a2, Sgpl1, Gltp, Tmem119, Itm2b, Hcls1, Igfbp7, Emb,
Antxr2, Coro1a, Pirb, Cfp, Il10rb, Hacd4, Arf4, Nox4, Col5a1, Mcm4, Ncf4, Pip4k2a, Slc15a3, H2-Ab1, Sh3bgrl, Mfsd12, Pltp, Gpnmb, Cotl1, Cd48, Fcrl2, Dusp6, Gnai2, Anxa4, Arrb2,
Stab1, Anxa5, B4galt6, Laptm5, C1qa, Sdcbp, H2-Aa, Otulinl, Btk, Plek, Gpr160, Tnfrsf1b, Atp6v1a, Mob1a, Was, Loxl3, Inpp5d, Armcx2, Rab8b, Pld4, Cstb, Tgfb1, Lgals3, Apoe, Srxn1,
Sulf2, Cdh11, P4hb, Folr2, Cdk1, Olfml2b, Ptpro, C1qc, Cxcl16, Kctd12, Cd53, Cyba, Cd68, Ctss, C5ar1, Loxl1, Cerk, Fxyd5, C3ar1, Shisa5, Cthrc1, Asah1, Wdfy4, Serpinh1, Clta,
F13a1, Fstl1, Npc2, Emp3, Cndp2, Pycard, Ifi30, Tagln2, Edem1, Ccnb1, Anpep, Rgs19, Abca1, Cdk4, Ctsb, Fcgr1, Ctsl, Rgs10, Arpc3, H2-Eb1, S100a4, Kdelr2, Clic1, Srd5a3, Lyl1,
Crtap, Timp1, Selplg, Lacc1, Bgn, Lpxn, Tubb5, Espl1, Lyn, Myo1f, Clec4a3, Erp29, Trem2, Ncapg2, Lrp12, Prex1, Ptpn18, Spi1, Sla, Ccdc80, Rap2a, Cd44, Fermt3, Pgd, Litaf,
Gusb, Rassf5, Lgals1, Cnpy4, Pola1, Sparc, C1qb, Wfdc17, Sh3bgrl3, Ncf1, Mcm5, Serp1, Pcsk5, Srpx2, Psat1, AB124611, Ctsh, Blnk, Clec7a, Cks1b, Efemp2, Pcolce, Msn, Lipa, Ccnd1,
Atp6ap2, B2m, Fads1, Col3a1, Vwa5a, Ppib, Prkcb, Lyz2, Cfap36, Lcp1, Gpx8, Itgb2, Ccnb2, Tmem106a, Col6a3, Tmem176a, Nherf1, Prcp, Ppic, Nagk, Alox5ap, Gas1, Septin9, Ccr2, Rap1b,
Nrros, Rhog, Arhgdib, Plxnb2, Fcer1g, Nckap1l, Rnh1, Postn, Slc25a24, Cd52, Tnfrsf13b, Tmsb4x, Gmfg-ps, Efhd2, Steap4, Abracl, Col8a1, Tubb6

Set: MGS1216 Murine age8wk gastroc tenotomized d2 v contralateral control GSE25908
Study: GSE25908
